Organism: Homo sapiens
Source: Harmonizome dataset Tahoe Therapeutics Tahoe 100M Perturbation Atlas
Set type: drug perturbation
Association: gene-drug perturbation associations by differential expression of gene following drug perturbation
Measurement: gene expression by RNA-seq

Increased expression (100):
- AKAP12 (A-kinase anchoring protein 12)
- MYO10 (myosin X)
- INHBA (inhibin subunit beta A)
- MAP4K4 (mitogen-activated protein kinase kinase kinase kinase 4)
- ITGA2 (integrin subunit alpha 2)
- MYH9 (myosin heavy chain 9)
- DCBLD2 (discoidin, CUB and LCCL domain containing 2)
- MT2A (metallothionein 2A)
- CD44 (CD44 molecule (IN blood group))
- ASPH (aspartate beta-hydroxylase)
- STC1 (stanniocalcin 1)
- HMGA2 (high mobility group AT-hook 2)
- RPS6 (ribosomal protein S6)
- FMNL2 (formin like 2)
- TIMP1 (TIMP metallopeptidase inhibitor 1)
- HNRNPA2B1 (heterogeneous nuclear ribonucleoprotein A2/B1)
- CAVIN1 (caveolae associated protein 1)
- EXT1 (exostosin glycosyltransferase 1)
- PALM2AKAP2 (PALM2 and AKAP2 fusion)
- RPS12 (ribosomal protein S12)
- B2M (beta-2-microglobulin)
- ERRFI1 (ERBB receptor feedback inhibitor 1)
- JARID2 (jumonji and AT-rich interaction domain containing 2)
- PDE3A (phosphodiesterase 3A)
- ETS1 (ETS proto-oncogene 1, transcription factor)
- NDRG1 (N-myc downstream regulated 1)
- RAI14 (retinoic acid induced 14)
- TFPI (tissue factor pathway inhibitor)
- HIVEP2 (HIVEP zinc finger 2)
- VCL (vinculin)
- EGFR (epidermal growth factor receptor)
- EIF3A (eukaryotic translation initiation factor 3 subunit A)
- HSPA8 (heat shock protein family A (Hsp70) member 8)
- RPS3 (ribosomal protein S3)
- PRRC2C (proline rich coiled-coil 2C)
- MACF1 (microtubule actin crosslinking factor 1)
- PITPNC1 (phosphatidylinositol transfer protein cytoplasmic 1)
- APLP2 (amyloid beta precursor like protein 2)
- ATP2B1 (ATPase plasma membrane Ca2+ transporting 1)
- NPM1 (nucleophosmin 1)
- TAPBP (TAP binding protein)
- GOLGB1 (golgin B1)
- SERPINE1 (serpin family E member 1)
- RPS8 (ribosomal protein S8)
- KMT2E (lysine methyltransferase 2E (inactive))
- MSN (moesin)
- RPL26 (ribosomal protein L26)
- PRELID2 (PRELI domain containing 2)
- SLC4A7 (solute carrier family 4 member 7)
- DSCAM (DS cell adhesion molecule)
- SERINC1 (serine incorporator 1)
- RUNX1 (RUNX family transcription factor 1)
- ARHGAP31 (Rho GTPase activating protein 31)
- SMAD3 (SMAD family member 3)
- LRRFIP1 (LRR binding FLII interacting protein 1)
- HSP90AA1 (heat shock protein 90 alpha family class A member 1)
- ZSWIM6 (zinc finger SWIM-type containing 6)
- PPP1R15A (protein phosphatase 1 regulatory subunit 15A)
- TMF1 (TATA element modulatory factor 1)
- RASA2 (RAS p21 protein activator 2)
- ARHGAP22 (Rho GTPase activating protein 22)
- DDX5 (DEAD-box helicase 5)
- ITGB1 (integrin subunit beta 1)
- WWTR1 (WW domain containing transcription regulator 1)
- SLC2A3 (solute carrier family 2 member 3)
- NAP1L1 (nucleosome assembly protein 1 like 1)
- BZW1 (basic leucine zipper and W2 domains 1)
- HNRNPU (heterogeneous nuclear ribonucleoprotein U)
- BNIP3L (BCL2 interacting protein 3 like)
- BRD2 (bromodomain containing 2)
- SPTBN1 (spectrin beta, non-erythrocytic 1)
- SPAG9 (sperm associated antigen 9)
- SEPTIN9 (septin 9)
- JAK1 (Janus kinase 1)
- RSRC2 (arginine and serine rich coiled-coil 2)
- ELL2 (elongation factor for RNA polymerase II 2)
- LAMC1 (laminin subunit gamma 1)
- CALM1 (calmodulin 1)
- TOP1 (DNA topoisomerase I)
- CTSB (cathepsin B)
- IFIT2 (interferon induced protein with tetratricopeptide repeats 2)
- RPL14 (ribosomal protein L14)
- EIF4G2 (eukaryotic translation initiation factor 4 gamma 2)
- PPFIBP1 (PPFIB scaffold protein 1)
- RPL13A (ribosomal protein L13a)
- HDAC9 (histone deacetylase 9)
- HNRNPH1 (heterogeneous nuclear ribonucleoprotein H1)
- RPS2 (ribosomal protein S2)
- HIPK2 (homeodomain interacting protein kinase 2)
- CEMIP (cell migration inducing hyaluronidase 1)
- BOD1L1 (biorientation of chromosomes in cell division 1 like 1)
- RPL37A (ribosomal protein L37a)
- NFAT5 (nuclear factor of activated T cells 5)
- TLN1 (talin 1)
- FN1 (fibronectin 1)
- AKAP9 (A-kinase anchoring protein 9)
- KTN1 (kinectin 1)
- SPRED1 (sprouty related EVH1 domain containing 1)
- DUSP6 (dual specificity phosphatase 6)
- RASSF8 (Ras association domain family member 8)

Decreased expression (100):
VIM GAPDH SPARC HSPA5 PRKG1 COL1A1 P4HB COL1A2 TMSB10 MMP1 POTEF HSP90B1 COL6A3 PHLDA1 ERO1A ADGRB3 TPM4 PKM PAPPA CALU OXR1 ABI3BP CDH13 S100A6 PDIA3
CAV1 ENO1 EEF2 GREM1 PABPC1 ROBO2 SEMA5A CALD1 FBN1 UBC RPLP1 CALR VCAN ACTG1 SLC8A1 PRSS23 COL6A1 NALF1 LGALS1 LMAN1 MMP12 CCND1 TFPI2 DLC1 CREB3L1
SIPA1L3 ADAMTS12 P4HA1 LOC112694756 EMP1 SEPTIN11 INSIG1 DDR2 CCDC102B FTH1 SOD2 PRR16 SEC24D CHSY3 TMEM165 PDGFRB REV3L GBE1 PTEN GNAS RPS24 EIF4A1 LDHA SORBS2 WDR45B
ECE1 COL3A1 NCKAP5 SEC31A ARHGAP10 ACLY BSG TGFBI DIRAS3 COL8A1 ITGA3 WASF2 EHD2 F3 LIMS1 CKAP4 SASH1 PRRX1 CYB5R3 PFN1 NREP TRAM1 ADAM9 ANPEP HHIP

Set: Goserelin (acetate)_hTERT-HPNE
Goserelin (acetate) perturbation in hTERT-HPNE cell line (Tahoe Therapeutics)
